# SLC38A9

Organism: Homo sapiens
Source: CM4AI KOLF21J CRISPRi Gene Perturbation Atlas, Harmonizome

Up-regulated genes (248):
SYN2, PRRT1, C2orf80, ZNF436, DKK2, NLRP5, SLC66A1, DOC2B, OR52I2, MAGEC3, BHLHE40, RSPO2, ATP13A1, KLF4, OXT, SCG2, GABRR3, ADGRD2, LOC124900192, C10orf90, ADGB, WNT7B, CX3CL1, FTL, AVPR1A,
CSRNP1, CDHR2, THTPA, SLC30A2, BLOC1S5, PCSK5, FZD8, GOLGA8B, MYO3A, ZPLD1, GSTA1, LRRC36, ZNF534, SLC39A5, PTRH2, CD34, PRR18, AIFM3, SLX1A, AIMP1, ZNF703, GPR151, ALDH7A1, CRYGN, MIXL1,
C19orf73, SMIM22, FBXL20, ZCCHC12, LY6G6D, SYT15, BHMT, FAM216B, REXO2, MOBP, VCX3A, MAP1LC3C, LLGL2, SLC30A3, ETV2, CABS1, PYCR2, ARMC12, FGF18, RASA1, PNPLA1, SFT2D3, TMEM150B, INCA1, NPIPA9,
NF1, SPRR2F, C13orf46, HIC1, MTNR1B, HRH1, B3GALT2, TSSK6, C20orf144, EVI2A, ALDH5A1, SLC26A4, MR1, TEKT2, ABHD1, EBF3, CRYGD, RBM19, CPHXL2, NKAPL, FOXI3, SIM2, TBPL2, FAM222A, LPO,
MEIOSIN, HEYL, RANBP3L, FFAR4, TGM2, PRKAR2B, CHERP, LCN12, LYL1, C1orf53, GRAPL, TNFSF4, YY2, GFRA3, CNR2, FIBIN, LBR, NBPF14, INPP5B, ZFP92, AMER2, CCDC83, TENT5D, CELA3A, CLEC1A,
LYPD1, CRYBB3, NKX6-3, CCR3, SERPINA10, KCNIP1, LRRC73, ELAPOR1, TMEM51, IRX4, ZNF503, IZUMO4, IP6K1, ARHGEF33, MBD3, CCN5, PGM5, ATP1B1, CD177, LYNX1, KHDC1, RNF227, TCHH, POSTN, LRRC56,
NHLRC2, PHOX2A, CNTF, TMIGD3, CDCP2, TENT5C, OTOS, GRIN1, PIGK, SEL1L2, DRC12, LRRD1, PTPN20, PNOC, MELTF, CPHXL, GUCY1A1, ZAN, ELL3, NSUN6, TSLP, KCNG1, KCNA7, TUBA4B, FAM228A,
OR3A2, ADAT3, SLC10A5, PDCD1LG2, MYF6, EDN3, C16orf86, PATE2, MEIG1, IL12A, EDAR, WT1, PTCHD3, ZNF491, USP48, DEPDC7, SLITRK1, POTEE, IRAK2, ASIC3, CDC20B, GSC, BPIFB1, C1QTNF9B, FAM177B,
KLHL31, ARHGAP36, SULT6B1, NEU4, MUC6, DHX16, DUSP29, ASTL, CDH10, CA10, BIN2, TSGA10IP, ABCA9, SLC25A14, MTTP, C12orf71, ZNF541, S100P, ACAA2, ADRB2, UFSP2, DNAJB14, GLYATL1B, PTGFR, PSD4,
CDK13, SCAMP2, SPRED2, FAM90A26, MDGA2, STING1, JOSD2, KLHDC8A, PCP2, FAM25C, C5AR2, MTAP, CARMIL1, CX3CR1, C2CD4D, HSF4, PAX7, FAM86B2, MXD3, KLHL24, ZNHIT3, THSD8, MAT2A
